Organism: Homo sapiens
Source: Harmonizome dataset LINCS L1000 CMAP Signatures of Differentially Expressed Genes for Small Molecules
Set type: small molecule perturbation
Association: gene-small molecule associations by differential expression of gene following small molecule perturbation
Measurement: gene expression by L1000 assay

Increased expression (101):
- 1060P11.3
- ABL1 (ABL proto-oncogene 1, non-receptor tyrosine kinase)
- ACP3 (acid phosphatase 3)
- ACSL3 (acyl-CoA synthetase long chain family member 3)
- ADD3 (adducin 3)
- AKAP8L (A-kinase anchoring protein 8 like)
- AKR1C1 (aldo-keto reductase family 1 member C1)
- AKR1C2 (aldo-keto reductase family 1 member C2)
- ALCAM (activated leukocyte cell adhesion molecule)
- ARL6IP5 (ARF like GTPase 6 interacting protein 5)
- ASMTL (acetylserotonin O-methyltransferase like)
- ATF3 (activating transcription factor 3)
- ATP1B1 (ATPase Na+/K+ transporting subunit beta 1)
- ATP9A (ATPase phospholipid transporting 9A)
- BAG3 (BAG cochaperone 3)
- BBX (BBX high mobility group box domain containing)
- BNIP3L (BCL2 interacting protein 3 like)
- BTN3A2 (butyrophilin subfamily 3 member A2)
- CBR3 (carbonyl reductase 3)
- CCNG2 (cyclin G2)
- CD59 (CD59 molecule (CD59 blood group))
- CFH (complement factor H)
- CHPT1 (choline phosphotransferase 1)
- CLDN5 (claudin 5)
- CLU (clusterin)
- COQ8A (coenzyme Q8A)
- CSNK2A1 (casein kinase 2 alpha 1)
- CXCL13 (C-X-C motif chemokine ligand 13)
- CYB561 (cytochrome b561)
- CYLD (CYLD lysine 63 deubiquitinase)
- CYTH1 (cytohesin 1)
- DAB2 (DAB adaptor protein 2)
- DHRS9 (dehydrogenase/reductase 9)
- DUSP14 (dual specificity phosphatase 14)
- ECPAS (Ecm29 proteasome adaptor and scaffold)
- ERP44 (endoplasmic reticulum protein 44)
- FBXO11 (F-box protein 11)
- FBXO7 (F-box protein 7)
- FNBP1 (formin binding protein 1)
- FXR1 (FMR1 autosomal homolog 1)
- GADD45B (growth arrest and DNA damage inducible beta)
- GLG1 (golgi glycoprotein 1)
- GLUL (glutamate-ammonia ligase)
- GNA11 (G protein subunit alpha 11)
- GOLM1 (golgi membrane protein 1)
- GPRC5B (G protein-coupled receptor class C group 5 member B)
- GPX3 (glutathione peroxidase 3)
- HECA (HECA ribonucleoprotein granule regulator)
- HSP90B1 (heat shock protein 90 beta family member 1)
- HSPA1A (heat shock protein family A (Hsp70) member 1A)
- HSPA8 (heat shock protein family A (Hsp70) member 8)
- HSPB1 (heat shock protein family B (small) member 1)
- IDS (iduronate 2-sulfatase)
- IFRD1 (interferon related developmental regulator 1)
- IL7R (interleukin 7 receptor)
- INPP4B (inositol polyphosphate-4-phosphatase type II B)
- ITGB6 (integrin subunit beta 6)
- KLHDC10 (kelch domain containing 10)
- MAP1LC3B (microtubule associated protein 1 light chain 3 beta)
- MT1M (metallothionein 1M)
- MXD4 (MAX dimerization protein 4)
- MYO10 (myosin X)
- MYO5A (myosin VA)
- NCOA3 (nuclear receptor coactivator 3)
- NEFH (neurofilament heavy chain)
- NRIP1 (nuclear receptor interacting protein 1)
- OGA (O-GlcNAcase)
- OLFM4 (olfactomedin 4)
- OSBPL2 (oxysterol binding protein like 2)
- OSBPL9 (oxysterol binding protein like 9)
- OSER1 (oxidative stress responsive serine rich 1)
- P4HA2 (prolyl 4-hydroxylase subunit alpha 2)
- PDCD4 (programmed cell death 4)
- PHACTR2 (phosphatase and actin regulator 2)
- PI3 (peptidase inhibitor 3)
- POR (cytochrome p450 oxidoreductase)
- RAB11FIP1 (RAB11 family interacting protein 1)
- RAP2A (RAP2A, member of RAS oncogene family)
- RARRES1 (retinoic acid receptor responder 1)
- RGS10 (regulator of G protein signaling 10)
- RUNX3 (RUNX family transcription factor 3)
- RYBP (RING1 and YY1 binding protein)
- SEMA3C (semaphorin 3C)
- SLC12A2 (solute carrier family 12 member 2)
- SLC25A36 (solute carrier family 25 member 36)
- SLC26A2 (solute carrier family 26 member 2)
- SLC26A3 (solute carrier family 26 member 3)
- SLC5A3 (solute carrier family 5 member 3)
- SRGN (serglycin)
- TARP (TCR gamma alternate reading frame protein)
- TBC1D15 (TBC1 domain family member 15)
- TBC1D4 (TBC1 domain family member 4)
- TTC3 (tetratricopeptide repeat domain 3)
- TUFT1 (tuftelin 1)
- TXNIP (thioredoxin interacting protein)
- UBXN7 (UBX domain protein 7)
- UGCG (UDP-glucose ceramide glucosyltransferase)
- UGDH (UDP-glucose 6-dehydrogenase)
- USP7 (ubiquitin specific peptidase 7)
- YPEL5 (yippee like 5)
- ZDHHC7 (zDHHC palmitoyltransferase 7)

Decreased expression (128):
IPO4, CSTA, AKAP12, PTGIS, FEZ1, PHLDA1, SLC16A3, KCTD12, LMCD1, NT5E, KRT19, TAF10, PCSK1, PAFAH1B3, CDH11, COL1A1, PMS1, ZNF593, DCN, RBBP8, MFAP5, ZWINT, IL32, PDZRN3, PRDX2,
POLR2L, STRA13, SERPINE2, TYMP, CD44, COL11A1, IFRD2, ANKRD36B, TYMS, SCN3A, MARCKSL1, POLR1G, VCAN, GLRX, LOC100505650, CDC7, C2CD5, INHBA, MS4A6A, PSMA6, FAM216A, OSBPL10, ID1, XBP1, SRM,
SFRP4, PPP2R3C, MRPL12, PYCR1, MRPL57, CDC20, ALOX5, DPYSL3, FARSA, BAZ1A, POLR2I, AMDHD2, CHST2, GALE, DHRS2, ACTG2, S100A2, AHNAK2, ESR1, TIMM9, SNX10, C3, NEFL, IGFBP6, SFRP1,
SERPINA1, RHOB, ABLIM1, NUTF2, GPX1, COA3, PTP4A1, ALG6, CKLF, PREB, FRZB, SPTSSA, CXCL14, NDUFAF3, ORMDL2, PLN, FABP5, MSLN, ID3, MAN1A1, LUM, PFKP, MYO1B, CXCL12, POLE2,
GATM, THTPA, RNF128, GINS1, EMG1, MPZL2, DDX21, SOX4, NHP2, NME1, DESI1, RXYLT1, DPH2, ANKRD10, SRSF6, MX2, UBE3C, CD24, SERPINE1, TAGLN, CADM1, IER3, RRM2, DUSP6, OXLD1,
LGALS3, PNP, TLE1

Set: BRD-K65182930_NVP-AUY922_HEPG2_24_h_1.11_um
